Valacyclovir-88 mg/kg in CMC-Rat-Kidney-5d
Rattus norvegicus, Enrichr library DrugMatrix

Set type: genes differentially expressed in rat or human cells and tissues after a compound
Resource: https://ntp.niehs.nih.gov/drugmatrix/

Up-regulated or higher (335):
Prc1, Npm1, Dync1li2, Ndfip1, Mtarc2, Tspan12, Enpep, Taf11, Hipk1, Prodh2, Pawr, Mccc1, Dhtkd1, Serf2, Atp5mc2, Dync1i2, Rsl1d1, Arl6, Pef1, Atp5pb, Babam2, Pcca, Crym, Rps11, Snx2,
Rab11a, Dram2, Tmem256, Pah, Uba2, Ptcd3, Tceal9, Dcxr, Mrpl32, Hadh, Tgoln2, Sdcbp, Cand1, Cdk1, Sec22b, Cog2, Ctsl, Dcn, Mmp2, Nudt7, Picalm, Trappc13, LOC120101643, Fbln5, Wls,
Pfdn5, Laptm4b, Ttc1, Sorbs1, Plekhb2, Acsm2, Apoc1, Ltap1, Srsf5, Psph, Rbis, Ethe1, Cltc, Pcbp1, Tns1, Alb, Col4a5, Cmbl, Tgm2, Atp5mc1, Nr1h4, Chd1l, Cept1, Dnaja2, Rpl39,
Xpo1, LOC690109, Decr1, Tpt1, Cpeb4, Atrnl1, Acadvl, Tarbp2, Mrpl28, Mat2b, Nme1, Cox7b, Wtap, Acadl, C18h18orf32, Vdac3, Erlin1, C1h11orf58, Dennd5a, Scp2, Igfbp3, Scoc, Ciao2b, Eif5, Sox18,
Cdc50a, Selenop, Ammecr1l, Fads1, Vegfa, Cul3, Nae1, Cox14, Hmga2, Mrpl16, Rpsa, Gsta3, RGD1565889, Txn1, Fmc1, Acad8, Anp32e, Slc40a1, Plekha1, Glyatl2, Acaa2, Pnrc2, Dlat, Cyb5b, Tyrobp,
Cs, Ankrd13c, Selenoh, Maged2, Fbxl5, Hrg, Cltrn, Cmpk1, Acsl3, Sec11a, Tbca, Ndufb11, Psme1, Timm10, Rbm39, Hprt1, Dnajc15, Hspbap1, Calml4, Fcho2, Hspa8, Marchf6, Arl6ip5, Gnpnat1, Npc2,
Gclc, Uxt, Pex39, Rab5if, C5h1orf210, Hp, Selenof, Rps20, Naxd, Tmed10, Plpbp, Rheb, Smim7, Ppp1cc, Oser1, HIAT1, Park7, Adora3, Hsbp1, Serpina3c, Prdx1, Abcb6, Nlgn2, Ahcy, Tbce,
Cops9, Pdcd6ip, Ephx2, Stmn1, Phb2, Ndufa10l1, Ubr5, Sar1b, Popdc2, Khk, Apcs, Stard7, Mtmr6, Polr2g, Atp6v1a, Slc30a9, Sub1, Tmed2, Acly, Kifc1, Cubn, Tmed7, Rbbp7, Top1, Ranbp1,
Ugdh, Ncbp1, Pbld1, Mgst1, Cbfb, Sccpdh, Nek7, Dpp7, Gc, Mrpl15, Pdia3, Resf1, Canx, Uqcrc2, Inhbe, Actl6a, Bri3, Atp5mc3, Yrdc, Dusp11, Fgf9, Gpx3, Nme2, Rpl32, Defb1,
C1galt1c1, Gspt1, Nedd4, Fhl1, Anxa1, Wdr12, UGT1A6, Sult1e1, Col6a3, Adi1, Calm2, Manba, Plrg1, Skic8, Clk4, Osbpl9, Lsm5, Rbp1, Dstn, Pecr, Cstb, Ubl3, Snx5, Prdx2, Lrp2,
G3bp2, Fem1b, Dus1l, Sec23b, Ppp2ca, Tagln2, Psma6, Psma5, Spp2, Lyplal1, Rps19, Grpel1, Pccb, Ube2b, Macroh2a1, Ppp1cb, Hadhb, Tmem14c, Prps1, Bzw1, Hspe1, Lage3, Bola3, Sephs1, Cndp1,
Chmp5, Cycs, Galnt11, Rps17, Ywhah, Mpc1, Ivns1abp, Nedd4l, Atp1b1, Rnf5, Tnc, Mtmr11, Tnfrsf9, Auh, Swi5, Nat8f3, Timm23, Vps29, Arf4, Inmt, Elp2, Cnn3, Pop5, Nrep, Txndc12,
Nnt, Sc5d, Rps15, Glod5, Ddc, Ing4, Gdi2, LOC685548, Map4k3, Gsta2, Trappc2, Slco1a1, Psmb7, Ddx27, Mrps33, Rhoc, Pyroxd2, Golga7, Anpep, Calb1, Scn4a, Tubb4b, Tfam, Nfe2l2, Agxt2,
Srsf11, Hnrnpk, Acadm, Rarres2, Snw1, Acsl4, Slc25a45, Washc3, Tacr1, Bkgd

Down-regulated or lower (265):
Pxmp2, Irf2bpl, Rab11fip3, Fam120a, Dusp3, Akr1a1, Btg2, Tsc22d1, Usp33, Txnip, Clcnka, Rbpms2, Akr7a3, Rab3ip, RT1-Da, Kank1, Pmm2, Ctdsp1, Zfp36l1, Xylb, Bckdk, Prlr, Umod, Mpp1, Ndufs7,
Cpd, Grhpr, Fmo1, Tln1, Anapc5, Wfdc2, Isyna1, Slc25a25, Igfbp5, Espn, Pck1, Hspa5, Tdrd7, Eci3, Rps5, Etfb, Mbd3, Cdc42, Cd63, Xylt1, Pth2r, Bcr, Epcam, Hsd11b2, Prkg2,
Gabarap, Taldo1, Akr1b1, Per1, Otud4, Mrps31, Echs1, Sgta, Lamtor1, Slc22a2, Nit1, Prph, Ldhb, Samm50, Crat, Ccn2, Ndufs6, Pmvk, Dgcr6, Lyz2, Phldb1, Glyr1, Rpl6, Fos, Ndufs2,
Ibsp, Ndufb10, Ciao2a, Esd, Mif, Napa, Tff3, Immt, Cotl1, Pgrmc1, Dao, Id2, Selenbp1, Nr2f2, Ndufa3, Ak3, Klf9, Mdh2, Cdkn1c, Arl2bp, H1f0, Erp29, Jun, Rap1gap, Srrm2,
Amacr, Psenen, Rida, Sec31a, Ndufaf8, Atp5f1d, Cox5a, Septin4, Ninj1, Sptbn1, Clta, Sdhb, Pdgfa, Ndufb8, Cnpy3, Haao, Cryab, Gamt, Pttg1ip, Stard10, Zfp36, Cyp2e1, Jak3, Tsc22d4, Rack1,
Wsb2, Kdelr1, Adhfe1, Micos10, Atp5po, C1qbp, Rps3a, Acads, Osgin1, Bach1, Tspan3, Calm3, Depp1, Zfp541, Coa5, Dapk1, Spp1, Gstt3, Smpd1, Cisd3, Kcna2, Hk1, Tmem176a, Gstp1, Cbs,
Gatm, Tmem205, Eef1b2, Tmem50b, Mgat3, Hmgb1, Acy1, Slc3a1, Agpat1, Pnrc1, Ddx6, Ndufb7, Fth1, Pgk1, Galnt2, Slc19a1, Dusp2, Ppp2cb, Pgap6, Ip6k1, Shisa5, Acta2, Tmem183a, Rps8, Fam20c,
Slc22a12, Ctsh, Plpp3, Gnb1, Amfr, Ypel3, Bola1, Tst, Lypla2, Rpl10, PTHR1, Pllp, Ube2z, Tceal8, Hcfc1r1, Etnk1, Slc4a4, Dlc1, Chdh, Atp5f1a, Bag1, Gpha2, Mrps16, Cbx6, Arhgap8,
Thnsl2, Acaa1b, Pklr, Btbd2, Rpl29, Slc25a10, Cisd1, Vdac2, Eef1g, Rfc2, Uqcrh, Fh, Rin2, Nop53, Ybx1, Comt, Ldha, Aldh6a1, RGD1561181, Eef2, Odc1, Copz1, Slc25a30, S100a4, Pts,
Slc48a1, Use1, Lamp1, Rere, Gyg1, Rab17, Rnf10, Sert1, Sumo3, Plau, Slc17a5, Msl3, Slc6a8, Serping1, Ivd, Ptpn21, Ddit4l, Pnpla2, Fxyd2, Col18a1, S100a1, Tpcn1, Abhd14b, Sostdc1, Rpl35a,
Cmtr1, Tob2, G6pc1, Gbe1, Atp5f1c, Camk2n1, Dgat2, Smad5, Mrpl27, Slc31a2, Ldhd, Entpd4, Cuta, Rpl10a, Aadat
